Organism: Mus musculus
Source: Enrichr library RNAseq Automatic GEO Signatures Mouse
Set type: genes differentially expressed between conditions of a GEO RNA-seq study

Up-regulated or higher (250):
Ackr3, Adcy2, Adnp2, Aen, Angpt4, Ankrd40, Ankrd55, Ano3, Apobec3, Arf2, Armc1, Arpin, Art3, Atp6ap1, Atp8b4, AW822252, B3gnt2, BC004004, BC094916, Bcl2l1, Bola3, Bst1, Btg3, Ca4, Capza1,
Ccl11, Ccnd1, Ccng1, Cd72, Cd80, Cdc42ep2, Cdc42ep3, Cdca7l, Cdk2ap1, Cdkn1a, Ces2e, Ces2g, Cfb, Chi3l1, Chil3, Chmp2b, Cmtm4, Cobll1, Cox4i2, Coxfa4l2, Cr1l, Csf1, Ctxnd1, Cxcl13, Cxxc5,
Cyb5a, Cyp26b1, Dab2, Dact3, Ddx3y, Defb48, Depdc7, Dglucy, Dio3, Dlgap5, Dnmt3l, Egln1, Lbp, Eif2s3y, Emc4, Emp2, Entpd2, Entpd5, Ephx1, Fah, Fetub, Fgf7, Fkbp1a, Flt1, Fmod,
Fth1, Fxyd5, Fyb1, Gdap2, Glb1, Gli1, Glrx, Gm10273, Gm13237, Gm13736, Gm13835, Gm15501, Gm18360, Gm18445, Gm20604, GM20721, Gm29808, Gm3512, Gm37240, Gm4353, GM43796, Gm4540, Gm6767, Gm8624, Gng11,
Got1, Gpr88, Grb14, Grip2, Grk5, Gvin-ps6, H2-T22, Hcar2, Hikeshi, Hmbs, Hp, Hpse, Hsd11b1, Hsd17b11, Hspa12a, Hspa8, Hspb8, Icosl, Igfbp3, Il1r2, Ildr2, Impa1, Insig1, Ipo9, Irak3,
Iscu, Itga9, Itm2b, Kcnab1, Kcnc1, Kcne4, Kdg4-ps1, Klhl5, Kmt5a, Krt80, Large1, Lasp1, Lcn2, Lgalsl, Lpin1, Lpl, Lyn, Maob, Map3k3, Mindy1, Mmp27, Mpzl1, Mrfap1, Mrpl17, Mrps30,
Mtarc1, Mthfd1l, Mxd1, Nbn, Ndn, Nifk, Ear2, Nt5e, Nutf2-ps1, Olfm1, Olfml2b, Olfml3, Osbpl9, Ostm1, P2ry6, Pakap, Pcolce2, Pdcd5-ps, Pdzd11, Pea15a, Penk, Pgam1, Pgk1, Phkb, Phlda1,
Phlda3, Pid1, Pira2, Plin1, Plp2, Plxdc2, Rbp4, Pon3, Prelp, Prex2, Prg4, Pkd2, Psat1, Ptch1, Pgf, Pxk, Pmp22, Rab2b, Rabl2, Ramp3, Ranbp1, Rarres2, Rgs2, Rhbdf2, Rhog,
Rnase4, Rpl17-ps9, Rpl36a-ps1, Rps15a-ps7, Rps16-ps2, Rps6-ps4, S100a11, Saa3, Samsn1, Scara5, Selenok-ps8, Serpina3c, Serpina3e-ps, Serpine2, Serping1, Slc25a20, Slc66a3, Slc7a8, Slit3, Smim15, Sod3, Spaca1, Srp54a, Srpx2, Srsf3-ps,
Sumo3, Susd6, Syce2, Syde1, Taf12, Thy1, Tiam1, Timp3, Tmem192, Tmem260, Tmem97, Tnfrsf26, Tnmd, Tnr, Tpd52, Tspan11, Tyms, Ube2c, Ube2l3, Unc5b, Vcp, Xtbd1, Zdhhc3, Zfp697, Zw10

Down-regulated or lower (250):
1700109H08Rik, 4921513D11RIK, 6430550D23Rik, A3galt2, Abat, Adamts19, Adamts3, Adamts8, Adgrl3, Adra1a, Agap2, Akr1d1, Ampd1, Ankrd13d, Ankrd34a, Ano7, Aoc2, Ap3s1-ps2, Armh4, Asgr1, Atp1a2, Barx2, C2cd4c, C920009B18Rik, Capn6,
Capns2, Caprin2, Capza1-ps1, Ccdc136, Ccdc30, Ccdc74a, Ccnl2, Cd4, Cd59b, Cdc42bpg, Cdcp1, Cep250, Ces2b, Cfap44, Cimip5, Cmah, Cmya5, Col20a1, Col24a1, Col27a1, Coro7, Cux2, Cuzd1, D630044L22Rik, Dcaf8,
Deptor, Dnah7b, Dnase1, Dnhd1, Dpy19l3, Dusp4, Ebf2, Egr2, Eml5, Eps8l1, Ercc6, Evpl, Extl1, Fam171b, Fam229b, Flnc, Fndc1, Frey1, Gabbr1, Garnl3, Gcg, GM10025, Gm10076, Gm10780, Gm11960,
Gm12879, Gm13722, Gm15531, Gm16184, Gm16503, Gm17084, Gm18186, Gm20449, Gm20683, Gm21244, GM21897, Gm28438, Gm28661, Gm44578, Gm44629, Gm5979, Gm6749, Gm6863, Gm7162, Gm7278, Gm8172, Gm9385, Gm9726, GM9985, Gp1bb,
Gpm6b, Gprasp2, Has3, Hddc3, Hdhd3, Hexd, Hhipl2, Hmcn1, Hnrnph1, Homer1, Hook2, Hpn, Ift88, Iglon5, Igsf9, Ikbkb, Iqank1, Islr2, Itga7, Itih5, Kcnc2, Kcnj10, Kif5a, Klhl15, Klhl24,
Klhl40, Kptn, Krtcap3, L3mbtl1, Lag3, Laptm4b, Leng8, Letm2, Lmln, Lrrc23, Lrrc71, Magi1, Map3k12, Mapk10, Mapkbp1, Mast4, Matn2, Mex3a, Mex3b, Mid1, Mllt6, Mlxipl, Morc4, Msh5, Mss51,
Muc13, Mus81, Nfe2l3, Nktr, Noct, Nox4, Nsun7, Numbl, Ociad2, Opn1sw, Ovgp1, Pals1, Pag1, Paxbp1, Pdlim3, Phkg1, Piezo2, Plagl1, Plekhg2, Ppp1r12b, Ppp1r12c, Ppp1r9a, Ppp4r1l-ps, Prkcg, Prom1,
Prpf4b, Psd, Psors1c2, Ptger3, Ptk6, Rab40b, Rbfox1, Rbpjl, Rcan1, Rdh1, Rdh5, Rec8, Rinl, Ripor3, Rnf180, Rpl17-ps5, Rpl27-ps3, Rps24-ps3, Rps27a-ps3, Rtl1, Safb2, Saxo2, Scai, Sema4a, Serinc4,
Shcbp1l, Slc16a12, Slc16a4, Slc20a1, Slc25a27, Slc6a7, Slc8a2, Slco5a1, Snhg11, Snrnp70, Sobp, Son, Spata1, Spem1, Spr-ps1, Srrm2, Srsf11, Stard9, Stxbp6, Svil, Syt2, Tars2, Tas2r135, Tcp11l2, Tet1,
Tgfbr3l, Tigit, Timm10b, Tincr, Tmc4, Tmc8, Tmed2b, Tmem121b, Tmem178b, Tmem72, Tmem88, Tmem95, Tmod2, Trim12a, Tro, Usp29, Usp48, Vmn1r58, Zbtb47, Zcchc12, Zfc3h1, Zfp385a, Zfp582, Zfp618, Zfp784

Gene list: Ciliary Hedgehog Restricts Injury-Induced GSE86073 1
Study: GSE86073
